Dextrorphan
Homo sapiens, Enrichr library LINCS L1000 Chem Pert Consensus Sigs

Set type: genes differentially expressed after treatment with a drug or compound
Resource: https://maayanlab.cloud/sigcom-lincs/#/Download

Up-regulated or higher (244):
ABCG2 ACTG2 ADGRF5 ADGRG2 AHNAK AHNAK2 AIDA ANGPT2 AOPEP AQP3 AREG ARG2 ARID5B ASS1 ATP5ME ATP5MG BPIFA1 CA12 CALML3 CANT1 CAPNS1 CCNE2 CD14 CD163 CDC20
CDC42SE1 CDH1 CDKN1B CEACAM1 CEBPG CHN1 CHP1 CLEC11A CLEC2B CNOT4 CNOT9 COL1A2 COX6B1 COXFA4L2 CRABP1 CRABP2 CRCT1 CRK CRKL CRNN CRYBG1 CSRP2 CTSE CX3CR1 CXADR
CYP4B1 DCT DCX DDT DDX3Y DHFR DKK1 DLK1 EBAG9 EEF1D EI24 EIF1AY EIF2S3 EIF3H EIF5 ELAVL4 ELF1 EMP2 ERG F12 FABP7 FAM13A FCGBP FERMT1 FGFBP1
FGG FLNA FOLR1 FXYD2 FXYD5 GLB1L2 GMFG GNG4 GPM6B GRAMD1C GRB14 GSTM3 GTPBP3 HACD3 HAL HMGB2 HNRNPA0 HOMER2 HOXC6 HOXD1 HSF1 HSPA8 IARS2 IGF1R IGFBP2
IL27RA INA INAVA INHBB INSR INTS8 IVL JUP KDM5D KHDRBS3 KIF20A KIF5C KLK10 KLK11 KLK13 KRT10 KRT13 KRT15 KRT5 LMO3 LPAR6 LTBP1 LY6D MAFB MAL
MALL MATN2 MBD2 MDK MEF2C MKKS MKNK1 MMP1 MMP10 MMP7 MPZL2 MTERF3 MTFR1 MUC5B MXRA5 NAV2 NCOA6 NDRG1 NDUFA6 NETO2 NID1 NMU NPTX2 NR2F6 NSG1
NUDT9 NUP50 NVL OLFM1 OLFML2A PABPC3 PAEP PARP2 PELI1 PGAM1 PGLS PIGA PIMREG PITX1 PLCXD1 PLK1 PLXNB2 PNN PODXL POLR2I PPM1F PPP1R14B PPP3CA PRKCH PRPF4
PRPS2 PRR7 PTDSS1 PTGER2 PUF60 RAP2B RBBP4 RBBP8 RBM47 RBP1 RDH11 RFX5 RHCG RIPK4 RND3 RNF128 S100A10 SDHD SERPINB5 SET SFTPB SFTPC SFTPD SH3TC1 SLBP
SLC2A5 SLC35G2 SLC3A1 SLCO2A1 SLPI SMARCE1 SORL1 SOX10 SPC25 SPINK5 SPINT2 SPRR1A SPRR1B SPRR3 SRD5A1 SRSF6 ST3GAL6 STEAP1 STEAP3 SUSD4 SYNM TATDN2 TBL1X TBXA2R TCIM
TMPRSS11D TMPRSS11E TMX4 TREM1 TRIM14 TRIM29 TRIP13 TUBA4A TUBB2B TYRP1 UCP2 UQCR10 UQCRB VCL VDR VSIG4 VSNL1 WFDC1 XRCC5

Down-regulated or lower (246):
SLC16A1, SEC24A, MYRF, MCOLN1, ADH1B, FBN2, CST7, MBP, MAGEH1, OGN, PPP2R5E, ASPN, VCAM1, MXRA7, CST3, CYFIP2, ELANE, RAB40B, GBP1, IL2RB, SLC4A4, PTPRD, GATA6, SLC44A4, SFRP4,
DSE, TFEC, WBP2, CYP1B1, PHACTR2, ABCA2, TGFBI, DAB2, ITGBL1, ABCA8, OLFM4, ANXA3, POR, EIF5A, PRMT1, INHBA, ADAMDEC1, ADAM12, PLA2G7, PLPP3, CCNB2, NMT2, UPK3B, PBXIP1, TENT5A,
CLDN3, UTP18, IL6, BCAS1, EXT1, GATA3, HLA-C, MAGEB2, AHCYL1, RGS4, ZNF586, GNAQ, FYB1, HLA-B, IKZF1, NAV3, NEK7, MMP9, SEC14L1, CAPG, ATP1A2, DCK, PPP3CB, ATP13A3, TLE4,
HSPA1A, SMURF2, CTSK, TM9SF3, CD2, ANXA5, MSMB, CLGN, DNAJA3, PIP5K1B, ACP5, RGS1, CXCL11, PIK3R1, FABP4, MAP7, GPR65, MFAP5, TLR4, YTHDF1, PILRB, LIMA1, ABL1, CFB, FKBP11,
AZGP1, COL9A3, SGK1, MT1E, C1R, PSTPIP2, SHC1, KIF5B, GPR137B, PDGFRL, STAG2, ZNF22, AKR1C3, LEPROT, MED13, HNMT, EFNB2, TGFBR3, RHOB, NAT1, TNIK, ZNF91, KTN1, IFI27, NAPA,
APMAP, FUCA1, ACADVL, WLS, PJA2, RTN1, PBX1, ERAP2, PIGB, NTRK2, LPAR1, CILP, TNFAIP6, CXCL10, RYBP, EGR2, LYZ, TRIP6, IRF8, COG7, OAT, ZBTB38, SOX9, ABAT, TFF1,
SLAMF7, DRC9, ACSL5, ARAP2, MT1M, CLU, CCPG1, TLK2, ITGB4, CXCL12, CD36, SAT1, SLC12A8, LGALS3BP, ERBIN, KANK1, SHTN1, SLC46A3, JCHAIN, GATM, NUP85, LRRC17, PXDC1, RPS6KA5, TCF4,
ACSF2, SLC2A10, ATP6V0E2, ZNF12, COL4A5, GJA1, SPOCK1, WIPI1, COL16A1, C1QTNF3, IL2RG, PMP22, GRIA2, GALNT12, GMPR, CDK7, ELP1, ZEB1, SEL1L3, PLA2G2A, SMAD7, CHD9, C1S, SLC39A14, SLC25A13,
NPRL2, GPNMB, ATP9A, TJP2, KLF4, GOLGA8A, DYNC1LI2, HLA-F, SEPHS2, BASP1, ITK, HSD17B6, BCL2L1, NAT9, ECHDC2, CTSB, PLXNC1, IL32, HEXA, CD38, GZMA, GSDME, RRBP1, GZMB, SLC5A6,
PTGIS, GALNT7, POLG2, NNMT, ARPP19, CDK17, ARMCX1, DCN, PSMB9, SELENOP, SRGN, ALDH2, FHL1, PLOD2, IDO1, CCR7, FIS1, SEMA3C, HMGCS2, CYBRD1, CHN2
